Bystander Ifn Sustained Altering GSE140191 1
Mus musculus, Enrichr library RNAseq Automatic GEO Signatures Mouse

Study: GSE140191
Set type: genes differentially expressed between conditions of a GEO RNA-seq study

Up-regulated or higher (250):
9130008F23Rik 9330151L19Rik Abca8b Ablim1 Acbd3 Accs Ccr9 Acox3 Acsl4 Acsm2 Adamts2 Add2 Adgrl3 Afap1 Aff1 Aff3 AIM1 Akna Ankrd12 Arhgap12 Arrdc3 Ascc3 AW549877 AW554918 B4galt1
Bbs1 BC094916 Bicd1 Bmal2 Bmf Brox Btbd7 C1galt1 Cacna1e Card6 Carf Ccdc157 Ccdc18 Ccdc186 Ccdc6 Ccdc88a Ccdc9b Ccl25 Ccng2 Ccni Ccnt2 Cd46 Cd69 Cenpa Cenpe
Ces2b Chmp1b2 Ckap2l Clcf1 Cntrl Cpeb4 Cplx2 Crebrf Crebzf Cybb Cysltr1 Dcdc2a Dhdh Dytn Ecm2 Elk4 Eme2 Epm2aip1 Eps8l1 Esyt3 F8 Fam120c Fbxw9 Fgd6 Fmr1
Fnip1 Foxn3 Fubp1 G430049J08Rik Gh Gigyf2 Gk5 Glcci1 Glrx2 Gm10521 Gm14391 GM15662 Gm17083 Gm17132 Gm3973 Gm4294 GM43518 Gm44922 Gm527 Gm5316 Gm6483 Gm7334 Gm8203 Gm9920 Golga1
Gpr155 Gria2 Grm5 Gsdme H2-D1 H2-Eb2 H2-Ob Hddc3 Hectd2 Hlx Hnrnpa1 Ice2 Ifi206 Ifi209 Ift80 Iftap Ighd Il16 Il6ra Ip6k2 Itgb1bp2 Klhdc8b Klhl24 Kmt2a Lgr5
Lpin2 Luc7l Man1a2 Map2 Map3k15 Map3k9 Mapk1ip1 Matr3 Mdc1 Mdm4 Mettl4 Mfap1a Mfhas1 Mib1 Mpzl2 Mtif2 Mvk Myef2l Mylip Naa50 Ndc80 Nek1 Nfat5 Nktr Npc1
Nusap1 Oas3 Oaz3 Olfml3 Or2y7 Oxr1 Pate2 Pced1a Pcmtd1 Pde12 Pde3b Pgap1 Pgm2l1 Phc3 Phf11 Picalm Pim1 Plcd4 Pld5 Pnpla3 Ppp1r16b Ppp1r3f Ppp2r3d Prdm1 Pstk
Pura Rab43 Rabgap1l Rag1 Rbm12b1 Reln Rere Rhbdd3 Rhou Ro60 Rragb Rsbn1l Rtl4 Rufy2 Ryr2 S100a6 S1pr4 Scai Scn2b Sec31b Serinc5 Sfi1 Shroom3 Skil Skint8
Slc60a1 Slco1b2 Slfn10 Slfn9 Smo Snhg11 Sobp Socs2 Spata1 Srr Sspn Stk38l Stx16 Syp Tas1r3 Tbc1d24 Tes3-ps Tia1 Tifa Tk2 Tmeff2 Tmem158 Tmem220 Tox Trdmt1
Trim2 Trmt13 Tsc22d2 Tspan32 Tspyl4 Ttc14 Unc93b1 Unkl Uvssa Vamp1 Vps50 Wasl Whrn Ythdc2 Zbed6 Zfp318 Zfp326 Zfp617 Zfp638 Zfp654 Zfp943 Zfp950 Zfp972 Zgrf1 Zkscan8

Down-regulated or lower (250):
Abcc1 Abcf2 Abhd6 Acvr1b Adap1 Agpat4 Ahcy Akt2 Aldh9a1 Aldoa Amd1 Amz1 Ankrd13b Ankrd9 Ano10 Antxr2 Anxa6 Aph1a Apold1 Aprt Arf5 Arhgef10l Arhgef2 Arid3a Arpc1b
Atp1a1 Atp6ap2 Atp6v0e Atxn7l3 B4galnt1 BC028528 Bcl2l13 Bcl7c Bend4 Bfsp2 Bop1 Ca12 Capzb Casp9 Ccdc22 Ccdc86 Ccl9 Cd180 Cdca5 Cdk18 Cep76 Cercam Cfl1 Chaf1b Chst10
Ciao2a Ckap4 Cks1b Cldn12 Clip2 Clns1a Clp1 Cnn3 Cops8 Cox7a1 Cs Csnk1e Csnk2b Ctsd Ddx31 Denr Dhodh Dhx35 Dhx8 Dnaja3 Dusp5 Eef1d Egfl6 Eif1 Eif3d
Eif3g Elob Elovl1 Elp5 Emc4 Entpd5 Ergic1 Fbxo21 Fbxo44 Frmpd1 Fzd4 Gapdh Get4 Git1 Gm10293 Gm13456 Gm14760 Gm16042 GM45233 Gm7336 Gm9755 Gpn3 Gpx4 Grwd1 Gsto1
Gtf2h4 Gusb H1f2 H2bc4 Hagh Hcls1 Hdac1 Hmox1 Igkc Igkv9-124 Ino80e Inpp5b Ints15 Jakmip1 Kat14 Klrg2 Lamp1 Lgmn Lgr6 Limk1 Lin52 Lrrc20 Lsp1 Lysmd2 Man1c1
Man2a2 Map4k1 Marcksl1 Mast1 Med29 Mex3a Mgarp Mia2 Mkks Mlx Mrpl4 Mrpl57 Mtf1 Myd88 Myl4 Drg1 Ndufb5 Ndufc1 Ndufs7 Nol9 Nqo1 Nr2c2ap Nr4a1 Nsf Nsmce2
Nt5c Nucb2 Oga Paip2 Papln Pcdhga1 Pcdhga8 Pdap1 Peds1 Pgam2 Phlda3 Pigs Plxnb2 Polr1e Ppp1r8 Ppp2ca Ppp2cb Ppp2r5d Prdx6 Prelid1 Prex1 Prkag1 Prkcd Prmt5 Prom1
Psd4 Ptcd1 Ptpn9 Ptprcap Pttg1 Pygo2 Rab11fip4 Rab7b Rasgrp1 Rbmxl1 Rcor2 Rdm1 Retreg3 Rgs5 Rhof Rhog Rnf220 Rogdi Rpl19 Rps14 Rps6ka1 Rrp7a Runx3 S1pr2 Sap30bp
Scamp4 Cd36 Selenon Sertad4 Sh3bp1 Slc25a12 Slc37a1 Slc46a1 Smpd3 Smyd2 Snrpa Snx17 Sox12 Spi1 Ssh1 Ssr2 Sulf2 Susd1 Tada3 Tfip11 Tmem11 Tmem120a Tmem64 Tmem97 Tomm6
Tpm4 Traip Trmt61a Tuba1c Tuba4a Txnl4a Txnrd1 Uba52rt Ube2v1 Ube2z Ubiad1 Ubl7 Uqcc1 Usp2 Vasp Vps33b Was Yars1 Zcchc24 Zfp280b Zfp472 Zfp52 Zfp623 Zhx1 Zmiz1
